# ZNF98

Organism: Homo sapiens
Source: CM4AI KOLF21J CRISPRi Gene Perturbation Atlas, Harmonizome

Up-regulated genes (224):
MTMR4, OR4N5, ADRA2C, SARM1, CABP5, COL11A2, HES3, JMJD6, ADRB3, LMX1A, KLF4, RSPH3, COL4A3, SERPINA11, GJD2, TMEM88, SLC45A2, RIN1, GPT2, DUSP9, H4C15, GCSAM, SLC34A3, H2BC3, SPMIP7,
GDI2, SDR16C5, UBE2T, COX10, ATP6V0A4, OPTC, ABLIM1, WFDC8, CC2D2B, PLA2G5, DYNLRB2, TNFRSF6B, AMN, ARL13A, PAGE4, CARNS1, LYVE1, TCAP, LGALS1, GNG8, CLCA1, ALOX15B, EYA4, ATXN10, EDN3,
FAIM2, TSPAN13, KCNK7, DARS1, KCNIP3, PKD2L1, PRICKLE4, MS4A18, TMTC4, TERF2, GBP3, SDR42E1, GUCY2F, RPL3L, SSX5, TMEM238, QRFPR, SNRPN, RPL29, H4C14, CFP, C2orf66, SNTB1, SLC6A13, NCF2,
TBXT, LTF, GPR75, LHX3, MUC15, CCNO, GALNTL5, SAXO5, NUTM2A, RBM44, AFM, SLC6A18, KMO, CHAT, TOMM5, CFHR4, DRC5, ZNF593OS, ITGB2, C13orf46, ZNF160, LY6K, DMRT1, DOC2B, KCNJ9,
CEP57L1, FHL5, DUXB, BRI3, SERINC4, RAET1E, FOSB, NOS1AP, RUNX3, ZNF341, SLC30A1, RPL18A, HAS1, CTXND1, SLC6A17, TAS1R3, RAN, TPPP2, PRMT1, TLX2, FBXO40, CIMIP3, MAP3K21, SPACA3, PARK7,
DLK2, RPS15, ST6GALNAC2, GATA2, PNPLA1, CLEC4C, MNX1, PAF1, UGT2B7, GUCY1A1, C1GALT1C1L, ISM2, ANKHD1, CCER2, OXT, DAPL1, ITGAL, C22orf31, MMP20, MGAT2, LACTB, TRAF3IP3, IL22RA1, PYDC1, GAS2L3,
TMEM132D, C2CD2L, ZWILCH, CDC45, FHIP2A, TIAM2, SRL, NKX6-1, MUCL3, PTGIR, CCDC13, OR6B1, CDKN2AIP, VSIG10L2, NMD3, IL33, OR2V2, PRDM6, GGT6, C1orf146, CYP2J2, GPD2, GRM2, MBNL1, PLIN1,
FAM228A, OVGP1, GTF3C6, MST1R, ASB17, GSTT2, OOSP3, TBX15, TDRD10, WFDC11, H2BW2, USP26, CYP4F12, RBIS, TOPAZ1, B3GNT6, SMIM17, LGSN, RPL12, VWC2L, MPIG6B, CDK14, MYF6, LPAR5, RFPL2,
DDX28, LCA5L, SPRR2D, TNFSF9, ECHDC3, PSKH2, CYP2D6, OR2A25, FGR, TNNI1, XCL2, ZNF835, ANGPTL6, QNG1, LAMB3, SPACA5, CYP7B1, PAM, ZNF653, MTMR11, AWAT1, C3orf80, CFAP298, MAP3K7CL
